Organism: Mus musculus
Source: Enrichr library Gene Perturbations from GEO
Set type: genes differentially expressed after knockdown, knockout, mutation or overexpression of the named gene
Resource: http://www.ncbi.nlm.nih.gov/geo/

Up-regulated or higher (225):
1110006E14RIK, 3110005L21Rik, 4933429O19Rik, 5033415L01Rik, 5430404G13Rik, 5730409N24Rik, 5830411K21RIK, 6720422M22Rik, 9430047G12Rik, 9630002A11Rik, A230058F20Rik, Abca9, Acta1, Actc1, Adamts15, Adamts3, Adcy2, Adcy8, Adgre1, Adm, Agtr2, AI256396, Akap12, Alcam, Aldh1a1,
Aldh1a2, Aldh1a7, Ampd3, Angptl2, Ano1, Anxa3, Apod, Arhgap20, Arsi, Atp13a5, Atp1a2, B830012L14Rik, C1qa, C1qtnf3, Calb2, Cbln2, Cd248, Cdh1, Cfh, Chdh, Chst8, Cldn11, Cldn4, Cldn8, Clmp,
Cnmd, Cntn3, Col1a1, Col22a1, Col6a1, Col6a2, Colec12, Cp, Crabp1, Crabp2, Crispld1, Crym, Cthrc1, Cxcl14, Cyp26b1, D330040H18Rik, D530037H12Rik, Dab2, Dcn, Dkk2, Dmrta1, Dnm3os, Efnb1, Nbl1, Epha6,
Eya2, F13a1, Fam181b, Fam20a, Fbln7, Fbn2, Fcrl2, Fgf15, Fjx1, Fmod, Fn1, Foxc1, Foxc2, Fxyd3, Gabrb1, Gabrp, Gad1, Gas2, Gbp10, Gbp2, Gbp6, Gcnt1, Gdpd2, Gja1, Gjb2,
Gjb6, Gm16136, Gm2897, Gm3373, Gpr34, Gpr50, Gpr68, Gria1, Gria3, Gxylt2, H2bc27, Hapln1, Hhex, Hopx, Hoxc8, Ifitm1, Islr, Itgbl1, Itih5, Iyd, Kcnk2, Krt14, Krt15, Krt5, Krt7,
Lama1, LOC100503611, Lox, Lpar1, Lratd1, Lrtm2, Ly86, Lyve1, Mab21l4, Mcub, Megf10, Megf6, Mir100hg, Mmp17, Moxd1, Mpped2, Mpzl2, Mrc1, Mrgprf, Mup7, Myh3, Myh8, Myl1, Mylpf, Myog,
Nalcn, Nkx6-1, Nupr1, Olfm4, Olfml3, Osr1, Pamr1, Pcp4, Pcsk1, Phlda1, Pik3ip1, Pipox, Pla2g7, Plppr1, Ccn3, Ppic, Ppp1r1a, Prickle2, Pth1r, Rab30, Ranbp3l, Rassf10, Reln, Rflna, Rnase4,
Rspo1, Rtl5, S100a10, S100a11, S100b, Sbspon, Scara3, Sema3d, Sema3e, Serping1, Sfrp2, Spp1, Shisal1, Shox2, Slc24a3, Slitrk1, Smco3, Smoc2, Sncg, Sned1, Spock3, St8sia2, Stab1, Stbd1, Svep1,
Svil, Tafa2, Tagln, Tfpi2, Tgfb2, Tgfb3, Tmem132c, Tmem178, Tmem200c, Tmtc4, Tnnc1, Tnnc2, Tnni1, Tnnt1, Trap1a, Twist1, Vnn1, Vstm2a, Vtn, Wif1, Wnt4, Wnt6, Wt1, Xist, Zdhhc14

Down-regulated or lower (374):
Kcnj3, Lmo1, Arsg, Cep162, Adora2b, Dynlt2b, Drc8, Dpy19l2, Drc2, Lrrc3b, Cdr2, Aass, Col9a3, Wfikkn2, Tbc1d9, Cntn1, Slc22a19, Lrrtm3, Ocln, Pcnx1, 2900017F05Rik, Rprm, Efhc1, Spef2, Serpinb1b,
Rsph4a, B4galt6, Pwwp3b, Atp2b3, Ermn, Me1, Sema3c, Mfrp, Prkaa2, Pnma1, Hdc, Mpp4, Spag8, Shank2, Slc35g3, Mospd1, Ppfibp2, Dleu7, Cfap69, Sgk3, Pde6c, Cadps2, Stx3, Gstcd, Mitf,
3830612M24, Slc5a6, Folr1, Acaa2, Atp1b1, Sulf1, Septin4, Sag, B930098A02Rik, 4921509J17Rik, Igfbpl1, Slc16a9, Cep152, Ttc39a, Lrrk2, Rilp, L1td1, Mlf1, Dcaf12l1, Tmtc1, Rab20, 1700095J03Rik, Itprid2, Trabd2b, Mycbpap,
Npnt, Gm5148, Hspb6, Tcfl5, Adamts5, Tmprss11a, Prr32, Myo7a, Deup1, Dnali1, Vat1l, Nek5, Tent5a, Galnt7, Acad8, Crocc, Spata4, 1110059G02Rik, Npr3, Penk, Tnfsf9, Myo5b, Trhde, Crhbp, Ptgds,
Rab15, Slc66a3, Pcolce2, Wfdc6a, Dhdh, Fam243, Itpr1, A330094K24Rik, Tmem72, Dnai3, Hfe, Rsph10b, Spata18, Slc16a10, Trpm3, Rtn4rl1, Sv2b, Bbs5, Lrrc46, Mak, AK129341, Defb9, D130043K22Rik, Cfap144, Arl6ip1,
Cds1, Asb17, A2m, Myrip, Ccdc39, Tox, Sgms1, 4930570G19Rik, Aqp1, Trpv4, 4930556M19Rik, Muc15, Gm3916, Cox6b2, 2010001K21Rik, Stox1, Ints12, Cfap95, Cfap45, Septin10, Abca8a, Prps2, Rsph1, Ca2, Dapl1,
Nqo1, Clu, Amer2, Rdh5, Ak7, Gca, Tekt4, Ucp1, Ppp1r36, Smim1, Dync1i1, Atp2b2, Ccser1, Gtsf1l, LOC100505173, Fam171b, Slc4a10, Crb3, Spag1, Slc7a10, Vwa3b, Gbe1, Spmip3, Spaca9, Slc39a12,
Slc24a1, Orai2, Klk4, Slc22a29, Ddit4l, Pdc, Plbd1, Mrap2, Kcne3, Foxj1, Lrrc23, Kcnv2, Acsl4, A430108G06Rik, Rnf152, Ube2u, Clybl, Steap2, Ugt1a10, Dlgap1, Olfml1, Myo16, Sowahc, Defb10, Pitpnm1,
Ccdc146, Clmb, Pon1, Morn5, Shisa2, E2f7, Ppil6, Slc16a2, A930005G22Rik, Strip2, Steap1, Spag17, 2410124H12Rik, Brwd3, C030048H21Rik, Fam81a, Rlbp1, Otor, Tmem237, Syt9, Saxo4, Tmem107, Lmx1a, Svopl, Cfap54,
Glb1l2, Slc37a2, Slco1a4, Sgms2, Myb, Cfap161, Abcg5, Rd3, Ca14, Psd2, Otud1, Tmem108, Galnt13, Katnal2, Col8a1, Tbc1d2, Gm9925, Col4a3, Emb, Il33, Tspoap1, Dnajb13, Ak8, Bco1, Vmn2r129,
Esm1, Spa17, Cfap53, Cers4, Spag6, Optn, Rsph9, Elovl7, Clic3, Saxo6, Ooep, Stim2, Slc2a12, Plch1, Pcp4l1, Fancd2os, LOC100040601, Mansc1, Efcab12, Myh14, Sntb2, Retsat, Mip, 4930444P10Rik, Ccdc85a,
Plaat1, Iqcg, Gdf5, Tekt5, Tspan33, C030014L02, Ccp110, Liat1, Meig1, Slc4a5, Clec18a, Cfap206, Cfap52, Dnai1, 1700006J14Rik, Lpcat2, Slc29a4, Enkur, Kcnj13, S100a9, Negr1, Htr2c, Abhd3, Tc2n, Tuft1,
Dydc2, Cfap90, Bdh1, Ephx1, Ccdc126, Gm11772, Gpm6a, Vldlr, Pik3ap1, H2ac19, Gm11681, Drc1, Cep128, Fhad1, Col4a4, Pmch, Pnck, Csgalnact1, Fgf12, Cfap184, Slc25a13, Dock9, Epb41l4a, Plppr4, Slc22a8,
Baiap2l1, Dynlt5, Iqub, B230114P17Rik, Ccno, Slc4a2, Fam167a, Armc3, Zfp819, Paqr9, Kctd8, Stk33, Prkcq, Efhb, E230013L22Rik, Akap17b, Abca4, Bbof1, Nek2, Gldc, Tacr3, Ttc29, Sgk1, Prdm16, Tekt1,
Slc23a2, Prdm16os, Zmynd10, Aifm3, Tsnaxip1, Sostdc1, Ppp1r3b, Ttc9, Snap91, Gas2l2, Wdr17, Pip5k1b, Bbs1, Slc31a1, Ppp1r42, 2810037O22Rik, Atp11c, Riiad1, Mamdc2, Tll1, Calml4, Cfap263, Slc6a15, Eci3

Set: Otx2 KO mouse GSE27630 sample 78
Study: GSE27630
